Hypothalamus Lhx5-Trap Dt154 Line GSE137080 1
Mus musculus, Enrichr library RNAseq Automatic GEO Signatures Mouse

Study: GSE137080
Set type: genes differentially expressed between conditions of a GEO RNA-seq study

Up-regulated or higher (250):
Coa3, Ano7, Slc17a6, Selenoh, Fam32a, Stub1, Fsaf1, Cox5b, Rhof, Shh, Aard, Tnnt2, Tubg2, Rac3, Peg10, B630019K06Rik, Cfdp1, Hax1, Tcerg1l, Nhlh2, Rnf208, Arl2, Samd3, Bdnf, Maged1,
Vat1, Edf1, Gng3, Tubb2a, Dmrta2, Rab27b, Nbdy, Ndufs5, Cbarp, Ndufb4, Spr, Dpy30, Rhov, Magel2, Pithd1, Gm21190, Basp1, Myl6b, Ndufb4c, Pabpc1l2b, Zcchc12, Nrsn2, Minar2, Glrx, Pnpo,
Ccdc71, Otp, H4c17, Nxph4, Phf1, GM20721, Galr1, Sln, Pnma8b, Psme1, Pnck, Cebpzos, Tmem106c, Taf6, Chchd6, Sap18b, Rtl8a, Calb2, Ndufv2, Ppm1m, Coq7, Rnf187, Prdx5, Flywch2, Tmem91,
Stk25, Grcc10, Rwdd2a, Brd9, Habp4, Gm8186, Macroh2a1, Foxp4, Prmt2, Hpcal1, Rnf41, AW209491, Fxyd6, Necap1, AW551984, Pfdn1, H2az1, Micu3, Gstm6, Rnps1, Gm14434, Pam16l, Vat1l, Zcchc17, Ngb,
Pafah1b3, Tspyl3, GM21987, Lhx5, Ndn, Tceal3, Myl12b, Araf, Cdh18, Insyn2a, Iscu, Dtd2, Sephs2, Cdip1, Mtfp1, Dynlrb1, Sod1, Podxl2, Wdr6, Selenom, Krt1, Snrpn, Ap2s1, Tmem196, Bmerb1,
Cdk18, Atg9b, Foxr2, TMEM28, Vsnl1, Prkaca, Zrsr2-ps1, Fbll1, Mrps12, Gpx3, Trp53i11, Rnasek, Tceal6, Ndufa12, Ctxn2, Zfp414, Resp18, Hint1, Atp6v1g2, Trmt112, Trp73, Ahi1, Plcxd3, Pou2f2, 1500011B03Rik,
Ndufb6, Snx2, Spryd3, Bex1, Arl6ip4, Psmd3, Timm8b, Clns1a, Pam16, Tmsb10, Ndufc2, Ap1s2, Nos1, Trir, Elob, Brinp3, Gm5124, Tonsl, Arl16, Elac1, Tmem163, Sncb, Hexim2, Cacybp, Pnma3,
Atn1, Nop10, Nutf2, Olfm2, Gnas, Ca10, Efhd2, Ranbp1, Meaf6, Speer4c2, Gm4459, Cbln1, Tmem26, Rab3a, Hap1, Chchd10, Snrpd2, Pcbd1, Ndfip1, Kcnip1, Dnajc30, Rgmb, Adcyap1, Sdhb, Pcdh19,
Bex2, Mrpl20, Isoc1, Nap1l5, Zwint, Mtch1, Atp5if1, Dnajc8, Ppp1r11, Rab9b, Pex11b, Elof1, Fndc3a, Snrpg, Sos1, Mrps34, Mdga1, Timcc, Gm4374, Taf11, Gng4, Nr2f2, Chrm5, Ogfod1, Tmem255a,
Zkscan16, Mrps14, Cib2, Chmp5, Sim1, Fam241b, Surf2, Tmie, Bmyc, Rrp7a, Mrpl21, Marcksl1, Smarcd3, Glyr1, Rbm43, Gabarapl1, Unc119, Rtl8c, Sh2d3c, Snu13, Tvp23a, Celf6, Bex4, Sh3bp1, Nme1

Down-regulated or lower (250):
0610030E20Rik, 2310022B05Rik, 9930111J21Rik2, AC152063.15, Acap2, Adhfe1, Aff1, Ankrd12, Ankrd16, Ankrd28, Antxr1, Aopep, Appl2, Arap2, Arhgef10, Atad2b, Atf7, Atl3, Atp6v0e, Axl, Ca2, Caps2, Carhsp1, Ccdc141, Ccnt2,
Cd9, Cdk5rap2, Cdr1, Cecr2, Chek2, Chka, Chuk, Cldn10, Clmn, Cpne3, Creb5, Cryab, Cspp1, Csrp1, Ctdsp1, Ctdsp2, Ctnnal1, Cxcl14, Dbi, Dio2, Dnajc1, Dusp11, Ednrb, Egfr, Elovl7,
Emp2, Enpp6, Epas1, Epb41l2, Erbb3, Erbin, Ermn, Evi2a, Ezh2, F3, Fabp7, Fat3, Fcho2, Fgd6, Fgfr2, Flna, Flnb, Foxn2, Foxp2, Frmd4b, Fth1, Ftl1, Fus, Fyco1, Gab1,
Gad1, Gatm, Gjc3, Glcci1, Gli3, Gltp, Gm13722, Gm17131, Gm17132, Gm29216, Gm37102, Gm37515, Gm37601, Gm38356, Gm4204, Gm42669, Gm42785, Gm42927, Gm44715, Gm45038, Gm9964, Gna12, Gng12, Gng5, Gpr37l1,
Gstm1, H2bc4, Hbb-bs, Hepacam, Hhip, Igf2, Il1rap, Il33, Ints6l, Itgb8, Jam2, Kif5a, Klf3, Lcat, Leng8, Lime1, Lims1, Lrch3, Lrp1b, Magt1, Mal, Map6d1, Mcur1, Megf10, Mmachc,
Mmd2, Mob3b, Mobp, Mog, Mospd2, Mrgprc2-ps, mt-Atp6, mt-Co1, mt-Co2, mt-Co3, mt-Cytb, mt-Nd1, mt-Nd2, mt-Nd3, mt-Nd4, mt-Nd4l, mt-Nd5, mt-Nd6, Mt1, Mt2, Mtrnr2l7, Myrf, Nde1, Ndrg2, Nek7,
Neu4, Nfe2l2, Nfia, Nherf1, Nrarp, Nras, Nwd1, Ogt, Olig1, Opalin, Id3, Pclo, Pdgfra, Pdlim5, Peli2, Pias4, Plaat3, Plekhb1, Plekhg1, Plin3, Pllp, Plp1, Pls1, Ppp1r16b, Ppp1r3c,
Ppp2r5a, Prdx6, Prex1, Prkcd, Prkdc, Prox1, Ptpn13, Pwwp2a, Pmp22, Qki, Rab31, Rasgrp3, Rassf2, Rbp1, Rcsd1, Reep3, Rffl, Rftn2, Rgcc, Rhou, Ric1, Rreb1, S100a16, S100a6, Saa3,
Sall1, Sdc4, Selenop, Sft2d2, Sgk1, Sh3d19, Sh3glb1, Skap2, Slc4a4, Slc7a2, Smarca1, Snap23, Snhg11, Sorbs3, Sox10, Sox6, Spaca6, Spop, Spsb1, Sptbn1, St18, Stxbp3, Tet2, Tia1, Timp3,
Tmem123, Tmem278, Tmem72, Tmod1, Trps1, Tspan15, Tspan2, Ttyh2, Tulp1, Tulp3, Ubn2, Unc79, Vamp3, Vcan, Wipf1, Wsb1, Zbtb37, Zcchc7, Zeb2, Zfp229, Zfp280d, Zfp36l2, Zfp488, Zfp644, Zkscan3
